Gene list: Locuses With Decreased DNA Methylation In Midbrain Of HD Vs Control GSE72778
Species: Homo sapiens
Database: Enrichr library HDSigDB Human 2021
Study: GSE72778
Set type: gene signatures collected for Huntington's disease research
Resource: https://www.hdinhd.org/

Genes (24):
- OSR1 (odd-skipped related transcription factor 1)
- CRIPTO3 (cripto, EGF-CFC family member 3)
- MADD (MAP kinase activating death domain)
- LRRC2 (leucine rich repeat containing 2)
- CCR6 (C-C motif chemokine receptor 6)
- TMEM129 (transmembrane protein 129, E3 ubiquitin ligase)
- CRIPTO (cripto, EGF-CFC family member)
- DYSF (dysferlin)
- SHOX2 (SHOX homeobox 2)
- TAL1 (TAL bHLH transcription factor 1, erythroid differentiation factor)
- ADAM8 (ADAM metallopeptidase domain 8)
- PRKCQ (protein kinase C theta)
- SF3B6 (splicing factor 3b subunit 6)
- XK (X-linked Kx blood group antigen, Kell and VPS13A binding protein)
- PIK3R5 (phosphoinositide-3-kinase regulatory subunit 5)
- RD3 (RD3 regulator of GUCY2D)
- SYT8 (synaptotagmin 8)
- FAM43B (family with sequence similarity 43 member B)
- LHX9 (LIM homeobox 9)
- PYCARD (PYD and CARD domain containing)
- UTF1 (undifferentiated embryonic cell transcription factor 1)
- TACC3 (transforming acidic coiled-coil containing protein 3)
- SH3PXD2A (SH3 and PX domains 2A)
- LHX5 (LIM homeobox 5)
